Organism: Homo sapiens
Source: Harmonizome dataset Tahoe Therapeutics Tahoe 100M Perturbation Atlas
Set type: drug perturbation
Association: gene-drug perturbation associations by differential expression of gene following drug perturbation
Measurement: gene expression by RNA-seq

Increased expression (100):
PEG10, TSC22D2, HSP90AB1, ZNF292, HNRNPU, PABPC1, ADAM9, USP3, B4GALT5, HIF1A, FXR1, MKLN1, KMT2E, PSMA6, NCKAP1, MTF2, YES1, MATR3, PUM1, CDC73, PDGFC, ZFAND3, APP, STRN3, TRIO,
RHEB, HNRNPH3, RTN4, ZEB2, FIP1L1, RLF, GPBP1, LUC7L2, PGAP1, FNDC3B, NPM1, PARD3, RYBP, SETD5, TXNRD1, MAP4K4, HSPD1, ANKRD33B, HNRNPA2B1, MEMO1, RBM39, PPP2R2A, TMSB4X, CNOT4, FUBP1,
EEF1A1, OSBPL8, MYH9, CFL2, YWHAQ, YWHAZ, HNRNPA1, ZNF608, UBE2D3, NUP58, ENAH, POLR2B, MEF2A, SPAG9, TM7SF3, VAPA, HSP90AA1, WDR43, ELF2, CSE1L, DST, TPM3, SYNCRIP, PRRC2C, H1-4,
QKI, TLK2, OLA1, CLTC, ACSL3, NEK7, FEM1C, MED13L, KIF5B, CTNNBL1, DNAJC1, RAB8B, PTK2, BTAF1, ITGB1, GSK3B, TBC1D12, KDM6A, PPP1R12A, NAMPT, FNBP1L, ANKRD11, FAM168A, ANXA2, EIF3A

Decreased expression (100):
IMMP2L CADM2 CDH6 COL11A1 CTNNA2 ERBB4 RBMS3 PCDH9 CDH10 HS3ST5 ADGRL2 ADGRV1 HSPA5 CTNNA3 RALGAPA1 GAPDH HCN1 UACA HSP90B1 TMSB10 SIPA1L3 PHIP GPC3 PCLO SLIT2
LRRC4C NEBL PARD3B ROBO1 NHSL1 SMYD3 CSMD3 RAD51B RPS8 HMCN1 HS6ST2 BACH2 SEMA3C GULP1 NTM MDK KCTD16 WSB1 RPS27A COLGALT2 TPT1 COL5A2 ADGRL3 TENM3 CDH19
TAS2R14 CUX1 CDK13 ENO1 FOXP2 GALNTL6 BPTF GNAS MEF2C RPS6 GSE1 NXN IGF2BP3 EIF4G3 RPL37A NRG1 MEIS2 SAMD4A SCFD1 PRELID2 SLC44A5 SIK2 CDH4 VPS13B NCAM2
COL3A1 PBX3 ACTG1 ASH1L GPATCH8 GNB1 FST INTS6 NPAS3 GARRE1 PSMA7 P4HA1 RPL9 IRF2BP2 FAM177A1 AKAP9 PHACTR4 ADGRG6 ZFPM2 RPS16 KDM4B BCAS3 RPL37 RPL23 SREBF2

Set: Thymopentin_NCI-H661
Thymopentin perturbation in NCI-H661 cell line (Tahoe Therapeutics)
